Gene set: Paclitaxel_HepG2/C3A
Species: Homo sapiens
Database: Harmonizome dataset Tahoe Therapeutics Tahoe 100M Perturbation Atlas
Description: Paclitaxel perturbation in HepG2/C3A cell line (Tahoe Therapeutics)
Set type: drug perturbation
Association: gene-drug perturbation associations by differential expression of gene following drug perturbation
Measurement: gene expression by RNA-seq

Increased expression (100):
AKAP12 SAMD4A PLCB1 DCBLD2 ANKRD1 DST VCL STAT1 LPP BCL2L1 VMP1 ITGB1 ATXN1 ASPH FRMD5 PDLIM5 RIGI HIVEP2 FAM107B ITGAV EXT1 SP100 GPC6 DTNA INTS6
BRD2 GRB10 SMURF2 MCL1 TRIO SRGAP1 ARIH1 SDC4 RNF213 PALLD MT2A SLC38A2 ABTB2 EGR1 LIMS1 EEF1A1 IGF2BP2 ITGA2 ZNF644 AGAP1 SPATS2L CLIC4 SLC20A2 ASAP2 DSPP
TUBB4B HSPA9 SIPA1L1 DNAH17 ENAH RPL11 CTNNA1 SMAD3 TUBA1C DIAPH1 ITCH ACSL3 ANKRD11 NABP1 ANXA5 SLC9A1 CSGALNACT2 FAT1 RTN4 ZBTB20 KYNU ZSWIM6 UBR4 MYO5B HNRNPA2B1
RPL37A RASA2 HSPA8 GLIPR1 PARP14 TIMP2 CTNNAL1 BCAS3 FTL CCNY HPCAL1 SLC7A11 MRTFA ACTG1 SLC7A1 MAP1LC3B KRT8 ARHGAP26 TRIP12 RAB3B EIF4G3 FARP1 EXOC4 DHRS2 PICALM

Decreased expression (100):
IGF2, APOB, FN1, SERPINE1, FNDC3B, C3, GPC3, ACSL4, A2M, SERPINA3, PEG3, ITPR2, RALGAPA2, VPS54, MAML2, FBF1, ELL2, SORL1, TRIM26, EML4, CP, CFB, LRRTM4, MBNL3, ZMYND8,
MAN1A1, PLOD2, MARCKS, ROBO1, PNRC1, PEG10, TM4SF1, KDM7A, MBNL1, TFPI, GPAM, PTP4A1, GMDS, OSMR, PTPN12, ITGA1, MTUS1, AFDN, NEDD9, MAPK14, SLC6A14, DOCK4, ABCA5, ATP1B1, RB1CC1,
TMEM51, MDM2, SLC41A2, UACA, RUNX1, HLF, ENO1, IL1RAP, MAP4K4, PHYHIPL, F5, PDGFB, TNFAIP3, MAP3K2, ZNF292, SLC7A2, TF, FGA, PTBP3, FOXN3, NCOA7, LMCD1, SCAF11, SESTD1, ITIH2,
RNASET2, HIF1A, TBC1D8, STK17A, PRKCSH, WDFY2, RPS6KA3, WWP1, TPST1, LDLRAD4, P4HA1, DUSP6, RBPJ, ABCA1, RRBP1, UBE2D2, ARHGAP12, METTL9, H1-0, PELI1, MALT1, CNOT2, HS2ST1, CRY1, ARHGAP18
